Gene set: MX1
Organism: Homo sapiens
Source: Harmonizome dataset LINCS L1000 CMAP CRISPR Knockout Consensus Signatures
Set type: gene perturbation
Association: gene-gene associations by differential expression of gene A following perturbation of gene B
Measurement: gene expression by L1000 assay
MX dynamin-like GTPase 1. This gene encodes a guanosine triphosphate (GTP)-metabolizing protein that participates in the cellular antiviral response. The encoded protein is induced by type I and type II interferons and antagonizes the replication process of several different RNA and DNA viruses. There is a related gene located adjacent to this gene on chromosome 21, and there are multiple pseudogenes located in a cluster on chromosome 4. Alternative splicing results in multiple transcript variants. [provided by RefSeq, Sep 2013] (NCBI Entrez Gene Database, 4599)
Link: https://ncbi.nlm.nih.gov/gene/4599

Increased expression (249):
SRC, RPS4Y1, NFATC3, BGN, LTF, ZBTB18, LCN2, DCXR, SIRT3, TXNDC9, KDM5D, WIF1, DHRS3, MMP12, EIF1AY, HS2ST1, ACSL5, CNN3, C4BPA, CEMIP, POLE2, PCP4, S100A2, MMP7, NMU,
LGALS13, LRP4, SPOCK1, CSGALNACT1, APOC1, SFTPD, TSPAN7, OIP5, CALR, ASF1A, LGR5, ZDHHC6, SFTPA2, PKIA, BIRC5, CPB1, CCNB2, ORM1, H2AZ2, PGD, CD9, PSAT1, NRGN, MAD2L1, CAMKK2,
SORD, NPM3, RHOB, ALOX5, ELN, CXADR, FASN, C11orf71, OLFM1, PID1, PSMD13, GLUL, NEIL3, H1-0, TSPAN8, MET, ESD, CD52, MYO5C, PPP1R3C, RAD51AP1, CDC42EP4, RNASEH2A, ANOS1, DCK,
CACNA2D2, NR2F1, SORBS2, ST6GAL1, VIPR1, CRYM, ARID4A, DACH1, DHCR24, RFC2, MOXD1, GCA, KCNN4, RNF43, SDHAF3, NUDT4, MALL, MRPL20, PAN2, IDH2, RGS10, MERTK, SLC37A4, MYBL2, C1orf115,
BMP4, DMBT1, OLFM4, SPC25, ACTL6A, CBR4, KIF20A, CXCL1, ANKRD49, CIT, TCTA, CD1C, PSPH, ADSL, EXPH5, CHKB, ATP10B, TARDBP, CCNA2, DNMT3A, SCD, XRCC6, APIP, DOCK4, IL1R1,
USP7, ARFGAP3, CTNNAL1, FADS1, MEX3D, GPD1L, CD2, HADHA, FGFR3, FBLN1, GCAT, CEP68, TMEM38B, INSIG1, LSM2, DPYSL3, SMCO4, LYZ, ELOVL6, PARK7, NT5DC2, AURKB, TMC5, NEDD9, ACACA,
DESI1, GNG4, NEDD4L, SORL1, SRGN, VBP1, SERPIND1, NSMF, FRZB, CHI3L1, CD320, ABHD2, LTB, SET, SCGB1A1, COL1A2, CTNND1, SLCO1B3, KIF18B, CDK1, PSMA1, MREG, SPOCK2, SMIM8, SERPINA1,
RAPSN, EIF2AK2, RPA3, KDM1A, AIMP1, MPO, TMSB15A, ASNSD1, EPHB2, FABP1, NSMCE4A, NSL1, PRKRA, CDC7, ITGA6, PIMREG, LIMCH1, SERBP1, FERMT1, CDC6, RASSF7, BBLN, GSTO1, FBXW2, NCAPH,
MIOS, RBX1, LBR, SLC17A9, PGAP2, TCIM, MXRA7, EAPP, CYB5B, PGC, CD48, ITIH2, RMI1, DENND2B, IRF6, DUOX2, POMZP3, ANGEL2, PLA2G7, ALPK3, TGM2, BRCA1, MUC4, GPX2, NCAPD3,
PLPPR1, POLE3, ABHD10, ALDH3A2, PPP1CB, CAAP1, SIM2, LTA4H, SLC47A1, PDE9A, HPX, IGFBP1, PRIM1, AHSG, RARRES2, SFTPB, PRMT3, PRKD3, RRAS2, CCRL2, CDT1, RPL36, AGPAT5, PRMT1

Decreased expression (248):
SSBP2, IFI27, COG7, PROM1, SFRP1, NPIPB3, MAP7, PLAAT3, SERPINB2, CLTB, TENT5A, VCL, AZGP1, ADAT1, TFPI2, TGFBR3, MAGEA3, HMOX1, MX1, MFAP5, KRT14, HSPA1A, ADAMTS1, IL1B, KRT23,
DDX21, KLF4, PHLDA2, CRYAB, CTSA, IER5, ITM2A, IFI6, INAVA, COL15A1, ATP6V1D, XIC, VLDLR, KLK5, MAF, AMIGO2, SPRED2, MATN2, MIR22HG, TNFRSF10B, SNAI2, ADAMTS5, HSD17B2, NEAT1, OXTR,
SCGB2A2, TFF1, EPB41L3, CXCL10, MYOF, DUSP5, G0S2, CTSK, IFIT1, TAP1, TMEM45A, VAMP1, NPY1R, ELF4, CDKN1A, GOLGA8H, HSPA2, RGS16, PUF60, CRABP2, PNMA8A, RELB, CX3CR1, MVP, TUFT1,
H2BC5, FLRT3, AKR1B10, RET, PERP, CA2, PEG10, NRCAM, KLF5, TPBG, COL9A3, FHL2, CALML5, TAC1, KLF6, ENPEP, NOTCH2NLA, STK26, PTGER4, MAGED2, PLAGL1, PRSS23, GADD45A, COL4A5, NAP1L2,
IL6R, APOD, DNAJB2, ECM1, OSR2, DUSP4, SLC39A6, RRAGC, PGAM1, AREG, MYC, OPN3, SCGB2A1, SLC7A7, DSP, OSBPL1A, CDIPT, EFNB2, TFAP2C, PFKFB3, RIPK2, MGLL, ASS1, BTK, TENT5C,
ATP2B4, DUSP6, SLC2A3, PCK1, NT5E, RNF24, HSPB8, AKAP8, H2BC12, WT1, FCGR2A, PRL, F13A1, MAST4, NID2, SPRY4, SMPDL3A, ITIH5, RECK, HSPA6, ANK2, SLC67A1, BCL3, RNF125, RBPMS,
ADCY9, RASA4, ADAM10, ISG15, PLK2, MAGEA12, PBX3, MITF, SCPEP1, PXDN, PDPK1, MAP1LC3B, SAMD4A, IRF7, NEFH, ANO1, TFF2, MX2, REEP1, MEG3, PDGFD, EEIG1, ANKRD11, TDRD7, FRY,
ZMAT3, LIMK2, ZNF91, IFIT3, SSPN, RIGI, MARCHF3, SYNGR3, ZEB2, PLCE1, OGN, CFH, GPR183, ANK3, PMAIP1, GAS1, TM9SF3, SMAD3, CHD4, MBL2, TRIM44, FMO1, SERPINE2, ATP8B1, GULP1,
SLC20A1, PRRG1, QPRT, DCN, FBN2, AGAP1, GAS6, PDGFRL, IGFBP6, COL6A2, AHNAK2, TRPS1, S100A14, CCN3, SLC24A3, KLC1, WDR7, GALC, ABCA12, IGF2R, HLA-DQA1, TMEM255A, CDC20, SRPX, KRT8,
PRKAR2B, TAOK3, TLE4, IDS, BEX4, DHTKD1, OLFML2A, SLC2A1, CSAD, KRT7, GPR137B, CCL8, CLIC4, COL11A1, GABARAPL1, MFGE8, RASSF2, S100A11, STC1, TRIB1, RBMS1, ZNF160, PHIP
